Organism: Homo sapiens
Source: Harmonizome dataset NIBR DRUG-seq U2OS MoA Box Gene Expression Profiles
Set type: drug perturbation
Association: gene-drug perturbation associations by differential expression of gene following drug perturbation
Measurement: gene expression by RNA-seq

Increased expression (46):
- RPS29 (ribosomal protein S29)
- RPS21 (ribosomal protein S21)
- FAU (FAU ubiquitin like and ribosomal protein S30 fusion)
- C5orf46 (chromosome 5 open reading frame 46)
- RPS27 (ribosomal protein S27)
- RPL38 (ribosomal protein L38)
- ROMO1 (reactive oxygen species modulator 1)
- RPLP2 (ribosomal protein lateral stalk subunit P2)
- RPL37A (ribosomal protein L37a)
- UBA52 (ubiquitin A-52 residue ribosomal protein fusion product 1)
- RPS17 (ribosomal protein S17)
- TMEM109 (transmembrane protein 109)
- UBC (ubiquitin C)
- RPL37 (ribosomal protein L37)
- RPS15 (ribosomal protein S15)
- POLR2L (RNA polymerase II, I and III subunit L)
- COMMD6 (COMM domain containing 6)
- RPLP1 (ribosomal protein lateral stalk subunit P1)
- RPL35 (ribosomal protein L35)
- UQCRQ (ubiquinol-cytochrome c reductase complex III subunit VII)
- OST4 (oligosaccharyltransferase complex subunit 4, non-catalytic)
- RPL39 (ribosomal protein L39)
- FOXP1 (forkhead box P1)
- COX6C (cytochrome c oxidase subunit 6C)
- ATP5F1E (ATP synthase F1 subunit epsilon)
- RPS12 (ribosomal protein S12)
- COX6A1 (cytochrome c oxidase subunit 6A1)
- RPS23 (ribosomal protein S23)
- UQCR10 (ubiquinol-cytochrome c reductase, complex III subunit X)
- RPL34 (ribosomal protein L34)
- ATOX1 (antioxidant 1 copper chaperone)
- UQCR11 (ubiquinol-cytochrome c reductase, complex III subunit XI)
- RPL18A (ribosomal protein L18a)
- SF3B5 (splicing factor 3b subunit 5)
- NDUFB7 (NADH:ubiquinone oxidoreductase subunit B7)
- RPS10 (ribosomal protein S10)
- RPS27A (ribosomal protein S27a)
- COX6B1 (cytochrome c oxidase subunit 6B1)
- RPL31 (ribosomal protein L31)
- RPL32 (ribosomal protein L32)
- RPS13 (ribosomal protein S13)
- KLHDC7B (kelch domain containing 7B)
- MICOS10 (mitochondrial contact site and cristae organizing system subunit 10)
- NDUFC2 (NADH:ubiquinone oxidoreductase subunit C2)
- TMEM9 (transmembrane protein 9)
- UQCRFS1 (ubiquinol-cytochrome c reductase, Rieske iron-sulfur polypeptide 1)

Decreased expression (1):
- TARDBP (TAR DNA binding protein)

Gene list: BE-48-IT75_1uM
Dose=1uM (Novartis)
